Organism: Homo sapiens
Source: Harmonizome dataset CMAP Signatures of Differentially Expressed Genes for Small Molecules
Set type: small molecule perturbation
Association: gene-small molecule associations by differential expression of gene following small molecule perturbation
Measurement: gene expression by microarray

Increased expression (99):
ACAA2, ACBD4, AKR1B10, APOBEC3G, ARVCF, ATF5, B3GAT3, BBLN, BDH1, CACNB4, CDC42EP2, CDK5RAP2, CHAF1B, CHMP1A, CIZ1, COL13A1, DGCR8, DHX57, DTX4, EIF2AK1, FBXL5, FBXO31, FOLR1, FOXO1, FXYD3,
GATD3, GIT2, GLG1, GLRX3, GRK2, H2AC8, HFE, HIF1AN, HIGD2A, HIRIP3, HOXB2, HRH1, IGKV1D-13, INTS15, KCNN4, KCTD14, MAPK10, MYL9, NCAPH2, NSUN5P1, NUDT11, NUPR1, OTUB2, PBX2, PCSK7,
PIGA, PLEKHG3, POLR2B, PPFIA3, QTRT1, RAB33B, RABL6, RAMP3, RARG, RASL11B, RCAN1, RECQL5, RGR, RGS16, RIPOR1, RPS6KB1, SAMD4A, SAMHD1, SCYL3, SEC22A, SEMA4F, SERTAD3, SHFL, SLC11A2, SLC30A1,
SMC2, SNPH, ST3GAL2, STX6, TAF1, TBC1D17, TEDC2, THTPA, TMEM80, TRAF4, TRIM58, TRPM3, TSKU, TSR1, USE1, WDR47, WIZ, WNT7A, YKT6, ZMAT5, ZNF177, ZNF408, ZNF710, ZNF79

Decreased expression (100):
ACAP2 AHCTF1 AP1G2 AP5M1 ARHGEF28 ATF1 BAHD1 BCAS3 BCL2L13 C2CD5 C8ORF60 CCNE1 CCNP CEP85 CETN3 CHCHD7 CHML CHPF CHRNB2 CISH CLGN COMMD10 CPOX CSGALNACT2 CSTF3
CTNNAL1 CXADR DNAJA2 DNAJC7 DNMT1 DOCK1 EXOC1 FAM222B FANCC GALR3 GTF2F2 HERC2 HERC5 ITFG1 KIF20B KLF11 LIN7C LMTK1 LOC440434 LRCH3 LRRC37A2 LZTR1 MANSC1 MB MEIS3P1
MNX1 MOSPD3 MPHOSPH8 MRPL33 MT1HL1 NRGN NRSN2 NXPH4 PADI1 PIGK PIGN PLCD1 PPP1CC PTX3 PYCR3 PYGB RASSF2 RC3H2 RIPPLY3 RPL23AP32 RSL24D1 SAP30L SGPP1 SH3GL1 SHLD2
SHROOM2 SKIC2 SLC39A1 SLC50A1 SLC61A1 SYNE2 TEAD1 TIMM10B TMEM53 TOP2B TRIM5 TWSG1 TYW2 UBE2NL USP32 USP36 USP5 USP6 WASF1 ZCCHC10 ZHX2 ZKSCAN4 ZMYM3 ZNF189 ZNF665

Set: diflunisal-1908
